Gene set: Genes Changed In iSPNs Of 3 Mon HdhQ50 Vs HdhQ20 PMID32681824
Species: Mus musculus
Database: Enrichr library HDSigDB Mouse 2021
Study: PMID:32681824
Set type: gene signatures collected for Huntington's disease research
Resource: https://www.hdinhd.org/

Genes (109):
- Abcc1 (ATP-binding cassette, sub-family C member 1)
- Ado (2-aminoethanethiol dioxygenase)
- Agpat3 (1-acylglycerol-3-phosphate O-acyltransferase 3)
- Ahcyl2 (S-adenosylhomocysteine hydrolase-like 2)
- Ak3 (adenylate kinase 3)
- Ank2 (ankyrin 2, brain)
- Arhgap19 (Rho GTPase activating protein 19)
- Arhgap23 (Rho GTPase activating protein 23)
- Asb6 (ankyrin repeat and SOCS box-containing 6)
- Atraid (all-trans retinoic acid induced differentiation factor)
- B3galt2 (UDP-Gal:betaGlcNAc beta 1,3-galactosyltransferase, polypeptide 2)
- Bach2 (BTB and CNC homology, basic leucine zipper transcription factor 2)
- Bricd5 (BRICHOS domain containing 5)
- Ccng1 (cyclin G1)
- Cecr2 (CECR2, histone acetyl-lysine reader)
- Cflar (CASP8 and FADD-like apoptosis regulator)
- Cndp2 (CNDP dipeptidase 2)
- Col19a1 (collagen, type XIX, alpha 1)
- Csgalnact1 (chondroitin sulfate N-acetylgalactosaminyltransferase 1)
- Cyp26b1 (cytochrome P450, family 26, subfamily b, polypeptide 1)
- Deaf1 (DEAF1, transcription factor)
- Dennd11 (DENN domain containing 11)
- Dus2 (dihydrouridine synthase 2)
- Ephb2 (Eph receptor B2)
- Ephb6 (Eph receptor B6)
- Etv5 (ets variant 5)
- Etv6 (ets variant 6)
- Exph5 (exophilin 5)
- Fezf2 (Fez family zinc finger 2)
- Fmnl1 (formin-like 1)
- Foxn3 (forkhead box N3)
- Galnt9 (polypeptide N-acetylgalactosaminyltransferase 9)
- Gart (phosphoribosylglycinamide formyltransferase)
- Gpr157 (G protein-coupled receptor 157)
- Grk3 (G protein-coupled receptor kinase 3)
- Hdac4 (histone deacetylase 4)
- Hrh2 (histamine receptor H2)
- Hs3st2 (heparan sulfate (glucosamine) 3-O-sulfotransferase 2)
- Iqck (IQ motif containing K)
- Kank1 (KN motif and ankyrin repeat domains 1)
- Kcng1 (potassium voltage-gated channel, subfamily G, member 1)
- Kcnh1 (potassium voltage-gated channel, subfamily H (eag-related), member 1)
- Kif20a (kinesin family member 20A)
- Klhl29 (kelch-like 29)
- Lpgat1 (lysophosphatidylglycerol acyltransferase 1)
- Lrfn4 (leucine rich repeat and fibronectin type III domain containing 4)
- Maml3 (mastermind like transcriptional coactivator 3)
- Mapk8ip2 (mitogen-activated protein kinase 8 interacting protein 2)
- Mboat2 (membrane bound O-acyltransferase domain containing 2)
- Nagpa (N-acetylglucosamine-1-phosphodiester alpha-N-acetylglucosaminidase)
- Nde1 (nudE neurodevelopment protein 1)
- Nfib (nuclear factor I/B)
- Nol4l (nucleolar protein 4-like)
- Nosip (nitric oxide synthase interacting protein)
- Npc2 (NPC intracellular cholesterol transporter 2)
- Nqo2 (N-ribosyldihydronicotinamide quinone reductase 2)
- Nr1d1 (nuclear receptor subfamily 1, group D, member 1)
- Nr4a2 (nuclear receptor subfamily 4, group A, member 2)
- Nwd2 (NACHT and WD repeat domain containing 2)
- Nxpe3 (neurexophilin and PC-esterase domain family, member 3)
- Obscn (obscurin, cytoskeletal calmodulin and titin-interacting RhoGEF)
- Pabpc1 (poly(A) binding protein, cytoplasmic 1)
- Pde1a (phosphodiesterase 1A, calmodulin-dependent)
- Pde3a (phosphodiesterase 3A, cGMP inhibited)
- Pdzd9 (PDZ domain containing 9)
- Pdzrn3 (PDZ domain containing RING finger 3)
- Pip4k2a (phosphatidylinositol-5-phosphate 4-kinase, type II, alpha)
- Pkp4 (plakophilin 4)
- Plec (plectin)
- Pom121 (nuclear pore membrane protein 121)
- Prr16 (proline rich 16)
- Pxn (paxillin)
- Rab27a (RAB27A, member RAS oncogene family)
- Rad17 (RAD17 checkpoint clamp loader component)
- Rnf26 (ring finger protein 26)
- Rorb (RAR-related orphan receptor beta)
- Rps6ka2 (ribosomal protein S6 kinase A2)
- Rwdd2a (RWD domain containing 2A)
- Samd1 (sterile alpha motif domain containing 1)
- Satb1 (special AT-rich sequence binding protein 1)
- Satb2 (special AT-rich sequence binding protein 2)
- Slc36a1 (solute carrier family 36 (proton/amino acid symporter), member 1)
- Slc8a1 (solute carrier family 8 (sodium/calcium exchanger), member 1)
- Snx33 (sorting nexin 33)
- Sorbs2 (sorbin and SH3 domain containing 2)
- Sptan1 (spectrin alpha, non-erythrocytic 1)
- Sptbn1 (spectrin beta, non-erythrocytic 1)
- Sptbn2 (spectrin beta, non-erythrocytic 2)
- Sqle (squalene epoxidase)
- Sst (somatostatin)
- Syt10 (synaptotagmin X)
- Tax1bp1 (Tax1 (human T cell leukemia virus type I) binding protein 1)
- Tbr1 (T-box brain transcription factor 1)
- Tmeff2 (transmembrane protein with EGF-like and two follistatin-like domains 2)
- Tmem229a (transmembrane protein 229A)
- Tmem229b (transmembrane protein 229B)
- Trim9 (tripartite motif-containing 9)
- Tspan17 (tetraspanin 17)
- Txndc11 (thioredoxin domain containing 11)
- Tyw3 (tRNA-yW synthesizing protein 3 homolog (S. cerevisiae))
- Utp23 (UTP23 small subunit processome component)
- Vash1 (vasohibin 1)
- Washc1 (WASH complex subunit 1)
- Wbp1 (WW domain binding protein 1)
- Wfs1 (wolframin ER transmembrane glycoprotein)
- Xylb (xylulokinase homolog (H. influenzae))
- Ydjc (YdjC homolog (bacterial))
- Zdhhc5 (zinc finger, DHHC domain containing 5)
- Zfc3h1 (zinc finger, C3H1-type containing)
